Gene list: EP400
Organism: Homo sapiens
Source: Harmonizome dataset CM4AI KOLF21J CRISPRi Gene Perturbation Atlas
Set type: gene perturbation
Association: gene-gene perturbation associations by differential expression of gene A following perturbation of gene B
Measurement: gene expression by RNA-seq
E1A binding protein p400.  (NCBI Entrez Gene Database, 57634)

Increased expression (417):
TSNAXIP1, ZNF233, CP, ALS2CL, AKR1C1, IL10RB, CSMD3, TEKT5, MGARP, ASIC4, COL12A1, ADAMTSL2, TSLP, FLNC, TSPAN8, TRPA1, UAP1L1, SYT13, CSF1, ESR1, SYK, KHNYN, SCGB3A2, FUCA1, HRH1,
GRIN1, PLEKHG6, ZNF492, HHAT, RAB19, HORMAD1, ZNF572, COLGALT2, TMEM17, ZIC1, DUSP10, CLIP4, AMBP, SMIM23, VWF, KLC3, EYA4, GGTA1, CA10, SLCO1B1, ANKRD45, WASL-DT, ATP8B3, SLC28A2, PLA2G2A,
LGALS1, TENT5C, ZNF763, CDH9, SYT4, SYT5, DNAI3, SCN1B, PLA2G7, PTK6, CLCN1, BRICD5, NOTCH4, CLDN6, JADE1, SOX4, PITPNA, DOLK, GARIN5A, HELZ2, LIFR, GPSM2, ZNF236, STC1, USP9X,
ADAMTS5, ADH4, PDLIM3, ADAM32, HGD, VCX, ACTG2, HAVCR2, PRODH2, SULT6B1, DIO1, B3GNT9, IZUMO3, MUC6, ADAMTS15, CYP2A13, RXFP1, LRRTM1, RUNDC3A, UPB1, FLI1, ZSCAN22, TRIM73, CPLX1, TNS4,
SLC39A4, BRINP3, GCKR, C2orf80, NME4, BAAT, FCRL5, MX1, DPPA3, CASP8, TNFSF15, CCDC68, PAX5, LRRC66, TMEM82, RGL4, PROB1, GJB1, SLC15A5, OLIG1, TDRD7, LOC124900192, FDXACB1, FMO3, SLC2A9,
SLC1A2, APOBEC3B, APOBEC3H, COMMD3, TRIM32, ADRB1, PROC, ASB9, BHLHE41, CD70, F5, PRDM6, PCDHGC3, MOV10L1, ALDOB, GIPC3, ELFN1, SPMIP10, CIROZ, SMIM45, DYNLT5, C20orf204, TMEM269, CFAP107, MEIOSIN,
MPIG6B, CFAP77, PLAAT4, SMIM38, LOC122539214, DNAAF4, PNMA8B, NECTIN4, SLC7A14, KIAA1614, WNT9B, PNPLA1, DNAI2, DDX47, ZNF177, LECT2, NKX3-1, TBX21, SYCP1, KLHL34, CADPS, SIX2, CCDC110, HRH4, LDHD,
ABCC6, INHBE, CD96, HTR6, SOX21, IL1RAPL2, TINF2, ARMC12, C7orf57, GJD3, PIWIL4, SLC12A3, SLC12A1, SLC12A5, SPARCL1, ADGRB1, C1QL3, DMBX1, CXCL17, OR2AT4, MSX2, FAM124A, FOSL2, PCDHB13, EQTN,
RAC2, GLYATL1, XK, APBB3, TAC4, CALHM2, EEF1D, SCT, WFDC8, MIEF2, TMEM139, P2RY12, C8orf89, SIAH3, EMILIN1, GRIN3B, PPP1R14C, SSC5D, DHH, SPATA45, MKRN3, KLF2, EBLN1, AMIGO1, EDN1,
MRLN, SHOX2, RFX4, IGFBP7, VILL, RAD51AP2, MAMDC4, ANKRD61, ANKRD65, ISL2, QNG1, ESYT3, CXCR4, AQP3, C11orf91, DCDC2B, SST, KLK7, GJB6, GPRC6A, MEIS1, SPATA12, MMAA, TYR, INSL6,
ZNF658, LMX1A, DENND2D, UPK2, SEZ6L, MACROD2, SLC18A3, TEX22, TEX29, PATL2, PACRG, RAPGEF3, SLC25A30, RRM1, PLCL1, MXRA5, FGR, OCM, ABCB5, SPATA9, RELT, CD200R1, COL9A2, LRRC25, PAM,
CTRB1, CRHBP, DMRT1, SMIM10, RASL11A, ZGLP1, ITGAL, TMC3, MSANTD1, PPP1R36, SLX1B, TTC36, SOX30, CYP3A43, KCNH4, REEP1, GALNT15, BCAS1, SULT1C2, VWC2, KCNJ13, CBFA2T3, MMP3, MT1M, POTEI,
TMEM215, GGN, TMC7, RNF39, ABCA4, ZNF804B, ALDH8A1, ST8SIA4, PFKFB1, POLR1A, WFDC13, WNK4, TMC8, CD226, EPSTI1, SGK2, ASCL5, STARD5, LPA, SLITRK4, KANK4, C5AR1, CHRFAM7A, ME3, SLC22A4,
PDCD1, ACE, CMTM1, RHBG, KEL, FOXP2, PSORS1C2, TMEM102, SLC7A4, EBF4, IER5L, SMARCAD1, GGNBP2, RBM34, L3MBTL4, PAOX, CATSPER4, GRIK2, APH1B, LRGUK, SLC22A23, GAL, RALGDS, PCDH10, SRGAP2,
NUBP2, ZNF616, ADD2, CLTRN, GCK, LIPH, HACE1, PRRG2, CFTR, MARCHF9, PXMP4, RAB40A, RXRB, CYTH1, EIF2AK3, TRAPPC6A, PHF21B, CRIM1, DBNDD1, INTS13, PLCD1, ZBTB33, PCBP4, RAB7A, HYDIN,
CENPVL3, TRIM69, POPDC1, CPA6, RBM43, NRG1, HIGD2A, TRPC4AP, KIF4A, SCN8A, ATL2, SRGAP1, DLG4, NR3C2, PDE3A, CTNNA3, TAF5, BRPF3, PTPN14, STK38L, SH2D3A, TRAPPC1, CCDC191, ANAPC10, ZNF770,
GPATCH1, TSPAN2, SGCZ, PICALM, TLK1, IRX2, FAM222B, GRIA1, BMPR1A, ADCY2, NPIPB5, FKBP1B, ZMAT4, TTI2, ZDHHC24, HSPA1A, PRKAR2B

Decreased expression (189):
ZNHIT6, CNTNAP1, USP20, CHD1L, CYP3A5, PLCXD2, DORIP1, RASAL1, TRAIP, CEACAM1, LDHB, CSDE1, MSL3, ZKSCAN8, ZNF329, UBE2I, PGBD4, BMP4, KLHDC8B, ZFP69, TSPAN10, NABP1, BRPF1, LIMS2, ASNS,
KCTD4, FIBCD1, ATAD3C, DNAH6, RGPD6, CUBN, ACP5, CNTN5, KIFAP3, VSIG1, XKRX, STX19, PLPPR4, FHIP2B, H4C2, SPA17, EXOC3L2, ZNF554, PTGES3L, DCDC1, XDH, ZNF491, PROKR2, SPDYE5, TMEM234,
NPIPB12, ADRA2B, SLC25A35, LSMEM2, JMJD6, MESP2, SIRPA, PLEKHN1, RAB33B, SPRED3, ZNF507, STXBP5L, COLGALT1, ADI1, GSTK1, EHD1, PCDHB2, UVRAG, AFMID, NDUFS3, EP400, DTL, OGN, UBE2E1, STEEP1,
POLB, AGPAT5, MKRN2OS, SIMC1, ALDH18A1, SRR, RMND1, ARMC1, APRT, ATP5F1C, SCLY, INTS12, SLITRK5, CNIH2, CPNE7, GPRIN2, LAD1, MRPS17, UQCC5, MRPS7, MUTYH, LPXN, EGF, FAM234B, PKIB,
ZFX, PPIL1, RPS18, EXOSC1, GTF2I, BATF3, NUDT13, NPIPB6, NRDC, CXXC1, MRC2, C2orf42, CDK2AP1, RPS26, YME1L1, GRIN2A, RPL17, ZDHHC7, RABL2B, TRIR, ADCY5, CDK12, MTG1, GSTA4, SRSF4,
PKN2, TSR1, ESRP1, ZNF346, SLC43A2, ZNF707, HHIP, INO80B, TCEAL1, PNMA8A, ARPIN, PCDHGA8, COA7, PIGS, MAP3K6, CFAP161, PDAP1, CNPY3, TSR2, FBRSL1, TDP1, SPINDOC, CCDC57, DOCK5, TM9SF4,
SNRPB, ARVCF, ASB6, FGF11, SDHAF1, BBS2, FKBP2, ZNG1C, SMIM29, ZKSCAN2, ERBB4, PALB2, OCRL, NSG1, CDHR3, OCIAD1, ZSCAN16, STAT4, CAMKK1, IGFBP6, BET1L, RFX5, RDH5, HAUS1, ITGB3BP,
POMGNT2, TRMT2B, TGFBRAP1, SMN1, PRRG3, SLCO4A1, HS3ST3A1, RRN3, RPL27, HNRNPA1, BEX3, ANAPC4, ALDH1L2, CHUK
